# GSE95077_5_v_2_amiloride_human

Organism: Homo sapiens
Source: Harmonizome dataset RummaGEO Drug Perturbation Signatures
Set type: drug perturbation
Association: gene-drug perturbation associations by differential expression of gene following drug perturbation
Measurement: gene expression by RNA-seq

bm dm disease multiple myeloma cell line kms 12 treated untreated (dmso) vs jj amil disease plasma cell leukemia line jjn3 treated amiloride 0.4 mm 24h (RummaGEO, )

Increased expression (1002):
ABCA1 ABCC4 ABHD4 ABTB2 ACSF3 ACSL1 ACSL5 ACTA2 ACTG1 ACTN1 ACVR1 ADAM23 ADAM28 ADAM9 ADAMTS17 ADAMTS9 ADARB1 ADCY6 ADGRE1 ADGRE2 ADM2 AGA AGAP1 AGO2 AGTRAP
AHR AIMP2 AJAP1 AK4 AKAP10 ALG5 ALKBH3 ANK3 ANKRD12 ANKRD13C ANKRD27 ANKRD29 ANKRD50 AP1B1 AP1G1 APBA2 APOL1 APOL3 APOL6 APP ARAP2 ARFGAP3 ARFGEF1 ARHGAP10 ARHGAP17
ARHGAP18 ARHGAP21 ARHGAP24 ARHGEF26 ARID5A ARK2C ARL4A ARL4C ARMCX5 ARMCX5-GPRASP2 ARPC5 ASAH2B ASAP1 ASAP2 ASB2 ASMTL ASPHD2 ASPNAT ASXL3 ATF5 ATP10D ATP13A2 ATP5IF1 ATP5PB ATP5PD
ATP6V1E1 ATRNL1 ATXN1L AXIN2 B3GNT9 B4GALT2 BAMBI BANK1 BCAS2 BCHE BCL2L13 BCR BEND4 BHLHE22 BHLHE40 BIRC3 BLZF1 BMP2 BMP2K BRD3 BRD3OS BSDC1 BTBD3 BTF3L4 BTG3
C1orf21 C1R C21orf91 C2CD2 C3orf52 C3orf80 C6orf89 C8orf88 CA10 CA8 CABLES1 CADPS2 CALN1 CAP1 CARD16 CARD6 CASP1 CASP12 CASP4 CASTOR2 CAVIN1 CBLN2 CBR3 CCDC137 CCDC14
CCDC141 CCDC152 CCDC169 CCDC47 CCDC88A CCL3L1 CCL5 CCN2 CCND2 CCR1 CCT6B CCZ1B CD200R1 CD247 CD2BP2 CD48 CD8B CD8B2 CD96 CDC20 CDC42BPA CDC42EP4 CDC42SE2 CDH2 CDK14
CDK20 CDKN2AIP CDKN2C CDYL2 CEACAM21 CEBPA CECR2 CENPB CHD9 CHN1 CHODL CHSY1 CHTF8 CIAO2B CIAPIN1 CIBAR1 CITED4 CKB CKLF CLDND1 CLEC1B CLEC7A CLIC1 CLIC2 CLIP4
CLOCK CLTC CMPK1 CMTR2 CNKSR3 CNOT1 CNTLN CNTN5 COG4 COL27A1 COLGALT2 COMMD10 COMMD5 COPS3 COQ9 COXFA4 CPED1 CPNE3 CPNE4 CPOX CPQ CRIM1 CRKL CRY1 CRYBG1
CSDE1 CSMD3 CSNK1D CTHRC1 CTSB CTSO CTXN3 CXCL6 CXXC4 CYB5R5 CYBRD1 CYFIP1 CYLD CYSTM1 CYTH1 CYTH2 CYTH3 CYTIP DCAF6 DCAF7 DCTD DDIT4L DDO DDX41 DDX5
DENND2D DENND3 DEPDC7 DEPP1 DHRS3 DHX15 DHX33 DHX38 DIAPH2 DLC1 DLG5 DNAJC15 DNM3 DNPEP DOCK4 DOCK5 DOCK9 DOK6 DPEP2 DPYD DPYSL3 DRAM2 DUS2 DUSP4 DUSP6
DYNC1LI2 DYNC2H1 E2F4 EBNA1BP2 EDC4 EFNB2 EFR3A EGFL7 EIF2AK1 EIF2AK2 EIF2B3 EIF3B EIF3C EIF4E3 ELAC2 ELK4 ELL2 ELOVL1 ELOVL4 ELOVL6 EMB EMP2 EPDR1 EPHA3 EPHA4
EPHA5 EPSTI1 ERAP1 ERI1 ERI2 ERLIN2 ETNPPL ETV1 EVI2A EVI2B EVL EYA1 F2R F2RL3 FABP5 FAF1 FAF2 FAM13A FAM171A1 FAM174B FAM184B FAR2 FARP1 FASN FAT1
FAT4 FBN1 FBXL17 FBXL7 FCSK FERMT1 FGF13 FGFR1 FHOD1 FIP1L1 FKBP5 FMNL1 FMNL3 FNBP1L FOS FOXO3 FRMD4A FRMD4B FRMD6 FTO FTSJ3 FUCA1 FUCA2 FUT8 FYCO1
FYN FZD6 FZD8 G3BP2 GAA GABARAPL1 GABPB2 GADD45A GALM GALNT10 GALNT11 GALNT15 GAS1 GAS2 GBE1 GCNT1 GFI1 GFOD1 GGA3 GIMAP2 GJA1 GJA3 GJB2 GLT1D1 GLUL
GNA12 GNAI3 GNB4 GNG12 GNL2 GNPDA2 GORASP1 GOT2 GPAT2 GPAT3 GPBP1L1 GPC6 GPD2 GPM6B GPN2 GPR15 GPR150 GPR157 GPR27 GPR37 GPR55 GPR68 GPRASP1 GPRASP2 GRIA4
GRK6 GRPEL1 GRSF1 GSTM2 GSTT1 GTF2IRD2B GUCY1A1 GULP1 GYG1 HDAC9 HDX HECTD3 HELZ HENMT1 HERC4 HERC5 HIC1 HIF1A HIPK1 HIVEP1 HLA-A HLA-DMA HLA-DRA HLA-DRB3 HLA-E
HLTF HMGN2 HMX2 HNF4G HNRNPLL HOMER1 HOMER3 HOOK3 HRH2 HS3ST3B1 HSBP1 HSD17B12 HSDL1 HSPA4L ICA1 IER2 IFIH1 IFIT5 IGF1 IGF2BP2 IGFBP3 IGFBP4 IKBKB IL10 IL10RA
IL2RG IL32 IL6ST IMPACT INPP4A INTS1 INTS12 INTS2 IRF2 IRX5 ITFG1 ITGA8 ITGAL ITGB5 ITGB7 ITM2B JAG2 JAZF1 JMJD6 JMY JPT1 KARS1 KAT2B KCNJ4 KCNK1
KCNK13 KCNK5 KCNN3 KCTD12 KCTD15 KDM5B KHDRBS3 KIAA1217 KIAA1549L KIF1C KIFC3 KITLG KLF10 KLF3 KLF5 KLF6 KLF9 KLHL4 KPNA1 KPNA2 KPNA6 KRTCAP2 KSR1 L3MBTL4 LACC1
LACTB2 LAD1 LAIR1 LAPTM5 LATS2 LCP2 LEF1 LEPROT LGALS3 LGALS8 LGMN LIX1L LMO4 LOC102724428 LOC102724560 LONRF3 LPAR1 LPIN1 LPXN LRATD2 LRFN5 LRIG1 LRP1B LRP3 LRRC41
LURAP1L LYN LYSMD2 MACC1 MACF1 MAF MAFA MAFF MAFG MAGEA6 MAGI2 MAML2 MAP10 MAP2K6 MAST2 MAU2 MBD1 MCC MCL1 MCTP1 MCTP2 MCUB MED13 MED15 MEF2C
MEOX2 METAP2 METTL16 MFN2 MGST1 MICU3 MID1IP1 MIER2 MITF MKS1 MLF1 MMP11 MMP24OS MMP9 MMRN1 MOB3C MOCOS MON1B MOV10 MOXD1 MPRIP MPZ MRPL36 MRPL45 MRPL58
MRPS6 MRPS7 MSI2 MSRA MTSS2 MTUS1 MUTYH MYO1D MYO6 NAGS NALF2 NAT9 NAV2 NBPF20 NBPF6 NCAM2 NCKAP1 NDC80 NDRG1 NDUFAF8 NDUFS5 NECAP2 NECTIN3 NEIL2 NEK6
NETO2 NEXMIF NFIX NFKBIZ NHERF1 NIBAN1 NIP7 NKD2 NKX3-2 NLGN1 NMRAL1 NMRK1 NOB1 NPLOC4 NPTX1 NQO1 NR3C1 NRARP NRDC NRIP1 NRP2 NRSN2 NUB1 NUDT11 NUDT12
NUP88 OAF OCIAD2 OGFOD1 OGFOD3 OSBPL1A OTUB2 OTULINL OXR1 P2RY1 P4HA2 PAFAH1B1 PAFAH2 PAG1 PAGE5 PARD3 PARM1 PARP14 PARP4 PARP8 PBLD PCDH7 PCDHGA5 PCGF2 PCSK6
PCTP PDE7A PDGFC PDGFD PDK4 PDPR PDXK PER1 PEX11B PF4V1 PFN1 PGAP4 PHKB PHLDA1 PHLPP1 PIAS3 PIGM PIGN PINX1 PLA2G4A PLCH1 PLCXD2 PLEK PLEKHG4 PLOD2
PLPBP PLRG1 PLS3 PLSCR1 PLXDC2 PMAIP1 PMP22 PMVK POLR1F POLR2C PON1 PON2 POTEF POU2AF1 POU2AF3 POU4F1 PPCS PPFIBP1 PPIC PPIE PPIL1 PPP1R16B PPP1R21 PPP1R3B PPP1R9A
PPP2R5B PPT1 PRDM13 PRDX1 PRELID1 PRG2 PRICKLE2 PRKAR1A PRKCA PRKCQ PRMT6 PROK2 PRPF3 PRPF38A PRPF38B PRRG4 PSKH1 PSMA8 PSMB10 PSMB2 PSMB6 PSMC5 PSMD12 PSMD7 PTGER4
PTPN13 PTPRF PTPRJ PTPRK PTRH2 PVR RAB11FIP1 RAB11FIP5 RAB18 RABGAP1L RAD50 RAI14 RAPGEF2 RAPGEF5 RARS1 RASSF4 RB1 RBBP4 RBFOX2 RBL2 RBM47 RBM8A RBMS1 RBMS3 RBPJ
RCBTB2 REEP5 RERG RESF1 REST REXO5 RFLNB RFTN1 RFX3 RGPD1 RGPD2 RGS1 RGS16 RGS5 RGS6 RHOBTB3 RHOH RIMBP2 RIOK3 RIPK1 RNASE1 RNASEL RNASET2 RNF11 RNF19A
RNF19B RNF4 RNF40 RNF6 RNLS ROBO1 ROBO2 RORA RPP25 RPS6KA2 RPS6KB1 RPSA2 RRAD RRAS2 RTN4RL1 RUMY3 RUNX3 S100A11 S100A8 S1PR2 SACK1G SAMD12 SAR1B SATB1 SATB2
SCAF1 SCFD2 SCLY SCN3A SCNN1B SCOC SCRN3 SDAD1 SDC1 SDC2 SEC14L1 SELENOS SEMA6D SEPSECS SEPTIN11 SEPTIN9 SERBP1 SETBP1 SETDB1 SF3A3 SGCE SGK1 SGPP2 SGSH SH2D4A
SH3RF1 SHCBP1 SHOX2 SIRT7 SKIC2 SLAIN2 SLC16A7 SLC25A20 SLC25A21 SLC38A3 SLC39A6 SLC45A4 SLC7A2 SLC7A6 SLC9A9 SLCO4A1 SLCO5A1 SLITRK4 SLITRK5 SMAD1 SMG5 SMG8 SMIM12 SMIM14 SMIM3
SMPDL3A SNCA SNTB1 SNX17 SNX18 SOCS3 SORL1 SPART SPECC1 SPRED2 SPRY2 SPRY4 SPSB1 SRP68 SRPRA SRSF4 ST3GAL1 ST3GAL6 ST8SIA2 ST8SIA4 STAP2 STAT1 STBD1 STEAP1 STEAP1B
STK32B STOM STRIP1 STX4 STX8 SULF1 SULF2 SUPT4H1 SYNDIG1 SYNGR2 SYNJ2BP TACC1 TAF13 TAFA2 TAX1BP1 TBC1D16 TBC1D30 TBC1D5 TBCD TBCK TBL1X TBX3 TCEAL4 TDO2 TEAD4
TENT5A TERF2 TERF2IP TESC TFAP2A THEM5 THEMIS THNSL1 TIMP2 TIPARP TLL1 TLR1 TLR4 TMCC3 TMCO1 TMEM106B TMEM167A TMEM255A TMEM273 TMEM37 TMEM59 TMEM64 TMSB4X TMT1A TMTC2
TNFAIP3 TNFRSF1B TNFRSF21 TNPO2 TNRC6C TNS3 TOP1MT TP53BP2 TP73 TPBG TPK1 TPM4 TRANK1 TRIM16 TRIM21 TRIM25 TRIM44 TRIM5 TRIM7 TRIM72 TRIP10 TRIQK TSC22D3 TSPAN5 TSR1
TTC39C TTF2 TTR TTYH1 TUSC1 TXLNA TXNDC12 TXNDC17 TXNL1 UBAP2L UBASH3B UBE2L3 UBE2L6 UBE2QL1 UBLCP1 UEVLD UHMK1 UMAD1 UMPS UNC5C UROD USB1 USF1 USP24 USP36
USP43 USP6NL UTP3 UTP4 VAV3 VMP1 VPS45 VPS72 VWDE WASF2 WDFY2 WDFY3 WDR17 WDR3 WDR45B WDR77 WDTC1 WHR1 WIPI2 WLS WSB2 WWC2 WWC3 WWP2 XK
YBX1 YBX3 YWHAG YWHAZ ZBTB47 ZC2HC1A ZCCHC14 ZCCHC2 ZEB2 ZFP36L1 ZFP91 ZIC1 ZIC2 ZMPSTE24 ZNF155 ZNF382 ZNF512B ZNF516 ZNF518B ZNF629 ZNF703 ZNF778 ZNF785 ZNF804A ZNF83
ZSCAN12 ZZEF1

Decreased expression (1068):
ABCD1, ABHD2, ABL1, ABLIM1, ACACB, ACAP1, ACAP2, ACER3, ACSS1, ACSS2, ACTL8, ACTR1B, ACY1, ACY3, ADAMTS20, ADCK2, ADD3, ADGRV1, AGAP2, AGPAT4, AGTPBP1, AHSA1, AIF1L, AK7, AKAP19,
AKNA, AKR1B1, ALAD, ALDH1B1, ALDH2, ALDH4A1, ALDH5A1, ALKBH2, ANAPC15, ANAPC5, ANGPT1, ANKDD1A, ANKLE1, ANKRD40, ANKRD63, ANKS6, ANO10, ANO6, ANO9, ANP32B, ANXA11, ANXA2, AP2A2, AP4M1, AP5B1,
APBB1, APH1B, APOBEC3D, AQP3, ARF5, ARHGAP15, ARHGDIB, ARHGEF10L, ARHGEF17, ARHGEF28, ARHGEF3, ARHGEF6, ARHGEF7, ARHGEF9, ARID2, ARL17B, ARL2, ARL6IP1, ARPC1A, ASL, ATAD3C, ATG9B, ATP1A3, ATP2A2, ATP2B4,
ATP5MC1, ATP5MF, ATP5MF-PTCD1, ATP6V0E2, ATP9A, B4GALT1, B4GALT5, B4GAT1, BAG1, BAIAP2L1, BBOF1, BCAP31, BCL7A, BCORL1, BHLHE41, BICDL1, BIN1, BLNK, BLOC1S6, BLVRA, BLVRB, BMPR1A, BRI3BP, BROX, BSN,
BTBD6, BTK, BUB1B-PAK6, BUD31, C11orf21, C12orf75, C1orf198, CACFD1, CALCOCO2, CALM1, CALU, CAMK2N2, CAND1, CAND2, CAPN2, CAPZA2, CARD11, CARS2, CASP2, CAV1, CBX1, CBX7, CCDC120, CCDC187, CCDC191,
CCDC88C, CCND1, CCNF, CCNY, CCT7, CD27, CD300A, CD300C, CD300LB, CD37, CD38, CD52, CD53, CD79A, CD9, CDC16, CDC42BPG, CDC42EP3, CDCA3, CDCA5, CDH18, CDH8, CDK18, CDK4, CDK5,
CELSR2, CENPV, CEP128, CEP250, CERCAM, CFAP47, CFAP92, CHAMP1, CHCHD10, CHCHD3, CHD1L, CHD6, CHI3L1, CHML, CHMP7, CHST10, CHST14, CIB2, CIDEB, CKAP4, CLIP1, CLIP2, CLMN, CLPB, CLTA,
CLTCL1, CMBL, CNKSR2, CNPY4, CNRIP1, COA1, COG5, COL28A1, COL6A3, COQ8A, COTL1, COX5A, COX7B2, CPEB4, CPPED1, CPSF4, CREB3L2, CRISPLD1, CRK, CROCC2, CRTAP, CRTC3, CRYBG2, CS, CSAG1,
CSF2RB, CSK, CSNK1E, CST3, CTAG2, CTDSPL2, CTNNBIP1, CTPS2, CTSH, CTSZ, CUL2, CUL4A, CUX1, CYB5R2, CYP11A1, CYP27B1, CYP2U1, CYREN, CYSLTR1, CYTH4, DAB2IP, DCPS, DDAH1, DECR2, DENND11,
DENND1C, DENND5B, DENND6B, DFFA, DGAT1, DGAT2, DGKA, DGKD, DHRS7, DIABLO, DICER1, DIO3, DIP2B, DIRAS1, DIS3L, DISP2, DIXDC1, DMD, DMKN, DMXL2, DNAAF3, DNAH1, DNAJC14, DNAJC3, DNASE2,
DNM1L, DNMBP, DOCK11, DOCK2, DOCK6, DOCK8, DPYSL4, DRC9, DTNA, DTX1, DUSP22, DUT, DVL2, EEF1G, EEIG1, EHBP1L1, EHMT1, EIF2AK4, EIF4B, EIF5AL1, EML6, ENAH, ENO3, EPCAM, EPOR,
EPS8L2, ERCC6L, ERH, ERP29, ERV3-1, ETS1, EVC, EVC2, EXPH5, FAABTP, FAM120C, FAM149A, FAM184A, FAM234A, FAM234B, FAM78A, FAM81A, FAM9B, FASTKD4, FBP1, FBXO11, FBXO41, FBXW8, FCF1, FCGR2C,
FCGRT, FCHSD2, FERMT3, FES, FIBP, FIS1, FKBP10, FKBP11, FLNB, FLT3, FOXL1, FOXM1, FOXRED1, FSCN1, FSTL3, FTL, FZD2, FZD7, GAGE12C, GAGE12D, GAGE12H, GAGE2E, GALNT12, GAMT, GAS6,
GATM, GCHFR, GCN1, GDAP1, GDF7, GEMIN4, GGT7, GLI1, GLIPR2, GLO1, GLRX5, GLYAT, GM2A, GNAI2, GNB2, GNG7, GNPTAB, GOLGA7B, GOLIM4, GPHN, GPR176, GPRC5C, GPSM1, GPSM3, GPX7,
GRB10, GRK2, GRK3, GSR, GSTK1, GSTP1, GTF3C4, GTSF1, GUSB, GXYLT1, GYPC, H2AC25, H2AZ2, HACD3, HAPLN3, HAUS7, HCLS1, HCST, HERC2, HHAT, HINT3, HMGA1, HOXA10, HOXA3, HOXA4,
HOXA5, HOXB3, HOXB4, HOXB6, HOXB7, HOXD3, HOXD4, HRK, HSD17B4, HSD17B6, HSP90AA1, HSP90B1, HSPA12B, HSPA5, HSPG2, ICE2, IDS, IFI16, IFITM2, IFNGR2, IFNLR1, IFT140, IFT27, IFT56, IFT57,
IGF1R, IGF2BP3, IGSF8, IKBKE, IKZF1, IL21R, IL2RB, IL5RA, IL6R, ILK, IMPA2, IMPDH1, INPP5A, IPO5, IQSEC3, IRAG2, ISCA2, ITGA3, ITGB1, ITGB2, ITGB6, ITM2C, ITPK1, ITPR3, ITPRIPL1,
IVD, JAKMIP3, JDP2, JPT2, KAT5, KAT7, KATNAL1, KCNC4, KCNH2, KCNH8, KCNJ11, KCNK6, KCNMB4, KCNQ1, KCTD17, KDM2B, KIAA1958, KIF1B, KIF20B, KIF21B, KIF5B, KLF8, KLHDC8B, KLHL14, KMT2E,
KNL1, KPNB1, KRABD3, KRT8, KRTAP11-1, LAMTOR4, LBR, LCN10, LCN8, LDAF1, LDHD, LDLRAD2, LGR5, LIN28B, LIN52, LINGO3, LLGL1, LMBR1, LMF1, LMTK2, LNC-LBCS, LOC102724023, LPAR5, LPCAT3, LRG1,
LRP11, LRRC27, LRRC34, LYPD6B, MAGEA10, MAGEA12, MAGEA3, MAGEF1, MAGEH1, MAN2B1, MAP3K21, MAP3K9, MAP4K1, MAP4K2, MAP4K4, MAP7, MAPK11, MAPK13, MAPT, MARCHF9, MARCKS, MAST4, MATCAP2, MBNL2, MBNL3,
MCAM, MCF2L, MCFD2, MCM7, MED13L, MEI1, MEIS2, MEN1, MEST, MFGE8, MGMT, MICAL1, MIS18BP1, MKLN1, MLC1, MLLT11, MMD, MMS22L, MORC4, MPHOSPH9, MPP2, MPP3, MRPL10, MRPS24, MSH6,
MSRB1, MTA1, MTCL2, MTMR1, MTMR14, MTPN, MTR, MUC1, MUC20, MYBL2, MYEF2, MYEOV, MYH10, MYH13, MYO1F, MYORG, MZB1, NAALADL1, NABP2, NANOS3, NBPF3, NCF4, NCKAP1L, NCOA7, NDUFA5,
NDUFB2, NEK4, NEK8, NEO1, NFATC4, NGFR, NHLRC1, NIBAN2, NKAP, NKX2-5, NLGN2, NLRC3, NME2, NME4, NOL4L, NOMO3, NONO, NPTXR, NR6A1, NRM, NUAK2, NUDCD3, NUDT4, NUDT8, NUP133,
NUP205, NUP214, NUP98, NXPE3, NXPH4, NXT2, OAS2, OBSCN, ODAD1, OGDH, OGFRL1, OLFML2A, OPRL1, OR2C1, OR8G5, ORC5, OVOL1, P3H4, PABIR2, PACS2, PACSIN1, PACSIN3, PAFAH1B3, PAIP2B, PALS1,
PANK1, PAPOLA, PAQR4, PARN, PARP16, PARVG, PASD1, PATL1, PAX5, PAX9, PBX2, PCBD1, PCGF6, PCID2, PCK2, PCNX2, PCOLCE, PCOLCE2, PDAP1, PDCD4, PDE9A, PDIA3, PDIA4, PDK2, PDLIM1,
PDPN, PECR, PELI2, PELI3, PGAP2, PGM5, PHACTR1, PHB1, PHB2, PHC1, PHIP, PHKA1, PHKA2, PHLDB1, PIGH, PIGO, PIK3AP1, PIK3CG, PITHD1, PITPNA, PITPNM2, PKMYT1, PKP3, PKP4, PLAAT3,
PLBD2, PLCB2, PLCD1, PLCG2, PLD4, PLPPR2, PLSCR3, PM20D2, PNOC, PODXL, POGLUT3, POLD2, POLM, POLR2J, POLR3K, POMGNT2, POP7, POU2F2, POU6F2, PPFIBP2, PPIP5K1, PPM1H, PPM1M, PPP1R26, PPP1R35,
PPP3CC, PPP4R3A, PPP6R2, PRCP, PRDM11, PREX1, PRICKLE1, PRKAG1, PRKCD, PRKCZ, PRKD3, PRKG1, PRNP, PRPF19, PRR5, PRRC2B, PRSS2, PRX, PRXL2A, PRXL2B, PRXL2C, PSIP1, PSMB7, PSMC1, PSMC2,
PTBP3, PTGES3, PTK2B, PTPN11, PTPN22, PTPN4, PTPN6, PTPRA, PTPRE, PURB, PUS7, PXDN, PYGL, QARS1, QKI, QPCT, QPRT, QSER1, RAB11FIP4, RAB15, RAB34, RAD23B, RAD51, RAD51D, RALGDS,
RALGPS2, RAP1GAP, RASAL1, RASGRP2, RBM28, RBMS2, RCAN3, RCN3, RCOR1, RDX, REEP4, REL, REPS1, RFPL4B, RFX7, RFXANK, RGS19, RHOBTB2, RHOF, RHOQ, RIMKLA, RIOX1, RIPK3, RITA1, RMND5A,
RNASEH2C, RNF135, RNF187, RNF41, RNF43, RPL12, RPL15, RPL19, RPL27, RPL29, RPL32, RPL35, RPL36A, RPL37A, RPL39, RPL39L, RPL41, RPL6, RPL7A, RPL9, RPLP0, RPS10, RPS12, RPS14, RPS15A,
RPS2, RPS3, RPS4X, RPS6, RPS6KA3, RPS6KA5, RPS6KL1, RRAGB, RRBP1, RSAD1, RTF1, RTKN, S100A10, S100A4, S100A6, SAC3D1, SAMHD1, SARDH, SASH3, SCCPDH, SCRN1, SCRN2, SELPLG, SEM1, SEMA4A,
SEMA4F, SEPTIN1, SEPTIN14, SEPTIN3, SERPINF1, SET, SETD3, SETX, SFTPA2, SH2D3C, SH3BP5, SH3D19, SH3GLB2, SHB, SHMT2, SHPRH, SHTN1, SIGIRR, SIN3A, SIX1, SKAP1, SLA2, SLC12A7, SLC12A9, SLC16A13,
SLC16A9, SLC22A15, SLC25A3, SLC25A40, SLC25A45, SLC25A5, SLC29A1, SLC2A5, SLC30A4, SLC30A8, SLC35B1, SLC38A1, SLC43A3, SLC44A2, SLC44A5, SLC5A6, SLC68A1, SLC6A20, SLC71A2, SLC7A8, SLC8B1, SLCO1A2, SLFN11, SLFN13, SLK,
SLTM, SMAD3, SMAD6, SMARCC2, SMC1A, SMC5, SMYD3, SNAI1, SNAI3, SNAP47, SND1, SNRPN, SNTA1, SNX1, SNX20, SOCS2, SORT1, SOX5, SPAG6, SPATA20, SPINT2, SPIRE2, SPMIP4, SPNS1, SPOCK2,
SPTBN1, SRD5A3, SRPK2, SSH3, ST6GALNAC4, ST6GALNAC6, STAT5A, STIM1, STK24, STK32C, STK4, STMN3, STMP1, STOML2, STPG1, STX3, STXBP1, STXBP6, SUDS3, SULT1A1, SUSD3, SVIL, SVOP, SWAP70, SYCE2,
SYNGR3, SYP, SYPL1, SYTL1, TAB2, TAC4, TAF9B, TALDO1, TARBP1, TARBP2, TBC1D1, TBC1D10C, TBC1D9, TBX10, TBX20, TBX21, TBX5, TCAF1, TCEA2, TCF7, TDP1, TECPR1, TES, TEX19, TEX9,
TFCP2L1, TFDP1, TFR2, THEM6, TIMELESS, TIPE1, TLCD1, TLCD3A, TLE4, TLN1, TM7SF2, TM9SF2, TMBIM1, TMBIM4, TMED4, TMEM109, TMEM119, TMEM141, TMEM145, TMEM178B, TMEM268, TMEM52, TMEM8B, TMEM97, TMPO,
TMSB10, TMTC4, TNFRSF11A, TNFRSF13C, TNFRSF1A, TNFRSF25, TNFRSF8, TNK1, TNPO3, TOMM20, TOR2A, TP53, TP53I11, TRABD2A, TRAF3, TRAF4, TRAK1, TRAP1, TREML2, TRERF1, TRIM24, TRIM9, TRIP6, TRPC1, TSHZ1,
TSHZ2, TSPAN32, TSPYL1, TSPYL5, TTC3, TTC39A, TUBB4A, TUBGCP3, TUBGCP4, TWF2, TXNDC11, TXNRD3, UAP1L1, UBA1, UBAP2, UBE2D4, UBE2N, UBL4A, UCP2, UNC13D, UPF3A, URGCP, USP48, USP51, UTRN,
UTS2, VAMP5, VARS2, VIPR1, VOPP1, VPS26B, VPS33A, VPS39, VTI1B, WARS1, WAS, WASF3, WASL, WDFY4, WDR72, WDR91, WEE1, WNK2, WNT3, WNT9A, XPOT, YKT6, YWHAE, ZAP70, ZBED1,
ZBTB44, ZC2HC1C, ZC3H14, ZDHHC14, ZFHX4, ZFP36L2, ZFP37, ZNF117, ZNF208, ZNF212, ZNF215, ZNF257, ZNF268, ZNF275, ZNF282, ZNF30, ZNF320, ZNF347, ZNF391, ZNF395, ZNF43, ZNF486, ZNF496, ZNF534, ZNF556,
ZNF558, ZNF57, ZNF592, ZNF597, ZNF605, ZNF664, ZNF727, ZNF746, ZNF768, ZNF77, ZNF792, ZNF84, ZNF862, ZNF90, ZNF93, ZNG1A, ZSWIM5, ZYX

Study: GSE95077
Link: https://rummageo.com/term-search?q=GSE95077
